# Foxa1 Upregulation Reprogramming Endocrine-Resistant GSE124655 1

Organism: Homo sapiens
Source: Enrichr library RNAseq Automatic GEO Signatures Human
Set type: genes differentially expressed between conditions of a GEO RNA-seq study

Up-regulated or higher (250):
ACTG1 ACTN4 ACTR3 ADGRA2 ADGRG1 AHCY AHCYL1 AHNAK AKIRIN2 ALDH1B1 ANXA1 ANXA3 AREG ARHGEF39 ARID1A ASAP1 ASH2L ATF7IP ATXN2 AUNIP B3GNT5 BCAR3 BEST1 BHLHE40 BMP6
BRD1 BTC CAB39 CAPG CBS CCDC112 CCN1 CD109 CD44 CD55 CD68 CDC25C CDC42EP2 CDC45 CEACAM6 CELSR2 CENPL CENPN CEP250 CHEK1 CHTOP CLCN4 CLIC4 CNOT1 COCH
CRACR2A CREB3L2 CREBBP CTC-575D19.1 DARS2 DDX21 DGKA DMKN DNMT1 DNTTIP1 DTD1 E2F2 EME1 ENO2 EPAS1 EXOSC1 FADS1 FADS3 FAM107B FAM24B FAM25A FER1L4 FHL1 FLNA FLOT1
FNDC3A FRAS1 FSCN1 FTH1 G2E3 GALNT10 GBX2 GDF15 GFPT2 GLI1 GLIS2 GPATCH4 GPD2 GREP1 GTPBP2 H2AC20 H2BC9 H3-3B HIRIP3 HK2 HMOX1 HNRNPU HSPB1 IGFBP3 IL27RA
ILF2 INCENP INHBE INPP4B IRS1 KCNG1 KCNH3 KCTD9 KIF18B KIF1B KLF5 KMT2E KRT16 KRT80 LAMB3 LAMC2 LARP6 LGALS1 LGALS3 LMO4 LPP LRP4 MACROH2A2 MAD1L1 MAF
MAP1LC3B MCM2 MEIS1 MELTF MEST MGLL MKI67 MOCOS MRPL47 MSH5 MTHFD1L MUC5AC MUC5B MVP MXD1 MYC MYH14 MYH9 NEDD9 NEK3 NET1 NR1D1 NSD2 NTN4 PABPC1L
PALLD PDLIM7 PDS5A PFKFB2 PFKP PGM2L1 PHF19 PHLDA1 PITPNM3 PKMYT1 PLAUR PLK4 PLS1 POLR3C PPP2R5D PQBP1 PRKDC PYGB R3HDM2 RAB3GAP1 RAB3IL1 RAPH1 RARA RASSF1 RBCK1
RCC2 REEP2 RIMS4 RMND5A RNF115 RNF223 RPL10 RPL39L RPS2 RRP12 RUMY1 S100A10 S100A2 SAMHD1 SBDSP1 SCNN1A SERPINE1 SERPINE2 SF3A3 SGO1 SINHCAF SLC16A1 SLC16A9 SLFN5 SLX4
SMTN SMURF1 SNF8 SNHG32 SNX24 SORCS2 SORT1 SPNS2 SPTAN1 ST6GAL1 STOML2 SUPT7L SYT12 TCHP TEAD1 TES TET3 TICRR TIPARP TMEM209 TMEM256-PLSCR3 TMEM79 TNFRSF12A TNNT2 TOP1
TPM4 TRAPPC9 TRRAP TTL TUBA1A TUBA1B TXNIP UBE2T UGDH UNC5A UNC5B UPP1 VEGFA VSIG10L VWA7 WARS1 WDR12 WDR62 XPO5 YBX2 YBX3 ZC3H7A ZC3H8 ZNF496 ZSCAN12

Down-regulated or lower (250):
HS6ST2, SCAMP2, TSFM, PPP2R5A, VIPR1, ST3GAL5, ECI2, ZNF271P, KIAA0319L, AP1S1, BLTP2, MICA, CCDC125, CLN8, PEBP1, ARF1, ARLN, DERL1, RNF114, ENTPD7, NIPAL3, RAB1B, KCNMA1, WDR37, SLC6A6,
CADPS2, GUCY1A1, CHMP7, LPCAT1, PPP1R3B, SMUG1, VPS26C, TMEM245, TBK1, MGP, MACROH2A1, CAND1, CIAO1, SOWAHC, MSMO1, ARHGEF3, SMPDL3A, C1GALT1C1, SH3YL1, CD99L2, NDEL1, TBC1D2B, LYPLA2, PLEKHA1, TDRD7,
SDHAF2, TM7SF3, AASDHPPT, TRPM7, PEX11A, CYB561D1, C17orf58, UBE2Z, H2AC6, FDPS, UMAD1, EDEM1, CPNE4, DCAF6, APPBP2, THUMPD1, STOX1, MTRNR2L8, GOLGA5, YIPF5, GASK1B, SLC39A7, COPE, PHLDB2, GTF2IP4,
TCTA, RARS1, UGT2B15, ORMDL3, MIGA1, CCNDBP1, VMA12, TOM1L2, TMEM263, BTD, SESN3, UHMK1, CAPZB, SCD, SRPRB, TMEM59, SLC25A16, SLC35A5, H4C9, TRUB2, DCTPP1, SCP2, MOAP1, MANBA, BET1L,
IFNGR1, OAT, MESD, GALNT14, PDXDC1, REEP1, PAG1, OSTM1, ISOC1, PCYOX1, PDIA3, LYSMD3, FGFR4, CYBRD1, BBS9, SMIM15, LITAF, GXYLT1, PRRG4, CD302, NEK7, TMCC3, PLPP6, PKD2, ARFGEF3,
BCAP31, RAB2A, DPY19L3, PTGER4, RTF2, SLC35E2B, NHLRC3, DCLRE1B, ARMCX3, NDST1, CBLB, PLA2G12A, SURF4, SNN, DSCR8, TMEM229B, DDOST, LPGAT1, TBCEL, RIPOR3, TGFB3, TMBIM4, ARF3, UGT2B10, TP53INP2,
SNX1, CCDC149, LRP12, UBR7, GBE1, ATG2B, KBTBD4, MTRNR2L1, RETREG2, OPA3, IDI1, VAMP8, DDX23, NOMO3, CLCN3, FREM2, ZNF229, NUS1, HSPA4, EIF5, MSRB1, SECISBP2, OSBPL10, PUDP, MINPP1,
MTRNR2L6, RIC1, CHMP1A, DHCR24, SLC49A4, CLN3, GCC2, CASTOR1, CHMP4C, SLC35A4, LHFPL6, FZD4, RABL3, PHKG2, FAM114A1, H2BC12L, KIAA0040, RET, DGUOK, ZMPSTE24, EMC3, MUCL1, EMC10, GATC, DUSP16,
STRA13, ROBO1, TMEM63C, SLC29A3, ADCY6, RP11-864I4.1, ARF4, ITGB1BP1, SLC41A2, H2BC5, SFT2D1, NOMO1, ATP5F1A, CERS4, SSU72, TMEM87A, MTRNR2L12, MORF4L2, TIMM10B, SYVN1, DUXAP9, INPP5A, HM13, WDR5B, H2BC21,
GJA3, DDB1, RPN2, OTULINL, ADCY5, ETNK1, PRSS8, DHRS2, GPR39, TTC39A, ABCC11, MRPL50, ATP7B, BNIP3L, TAPT1, IER3IP1, H3C6, COMT, ATOX1, MLEC, ANXA5, PCYT2, RAMAC, COPS7A, EPB41L4A

Study: GSE124655
